# CPC005 PC3 24H-mitoxantrone dihydrochloride-10.0

Organism: Homo sapiens
Source: Enrichr library LINCS L1000 Chem Pert
Set type: genes differentially expressed after treatment with a drug or compound
Resource: https://clue.io/

Up-regulated or higher (158):
CBLB, SLC17A7, COCH, KDM4A, AQP4, IL17RC, COPS7B, KRT5, MTMR7, EMCN, CHMP7, PRR14L, ATP6V0A1, DYNC1LI2, KIF22, PNLIPRP2, CFAP298, AVEN, MAP2K2, IGFALS, WSB2, CDKN2A, DR1, RTN3, CALU,
ZNF451, IQCH, AKTIP, HAX1, AK4, DOCK6, AKAP13, SEC63, C2CD2L, GYG2, TGM2, IL15, JUN, THRA, NOX4, CLCNKB, IL22RA1, HUS1, FOXM1, MRFAP1L1, XK, NOS2, MAPKBP1, PSG3, CPA2,
PLGRKT, CCND1, GAR1, EPHX2, MEIS3P1, GNG5, IER3IP1, IFI44L, PPIA, CDK10, CCDC59, PDLIM4, DDX28, NFIB, ADCY9, PPP1R7, ULK2, NR4A2, KIAA0319, TCF3, ITSN1, MT1G, FGFR3, HNRNPA3, IDH3B,
TM4SF1, ATOSB, KLK13, QTGAL, IER3, MFNG, APOE, NPTX1, OGT, RAB3GAP2, RBM42, NBR1, AGER, KCNMA1, KCNJ1, NRP1, PTPN13, KAT8, APBA3, RNF34, NR0B1, DICER1, PATJ, TBC1D1, WDR59,
QKI, HSPA1L, NCR3, AHCYL2, LPCAT4, PSG1, ICAM2, TFCP2, WFDC8, TP53AIP1, ZKSCAN4, DMD, CAST, ADCK2, TG, ITIH4, PTMA, CALD1, GRM5, IDUA, COX7C, RPA1, PKLR, NOTCH2, TAOK2,
LAPTM5, RETREG2, HUNK, GGCX, CCR1, ANGPT2, PPID, ZFAND5, NPTN, NTRK2, ECEL1, KCND3, LHCGR, ARHGAP19, POU3F2, NOX5, PHC1, HBB, GLO1, PPFIBP2, PRB1, PPWD1, WNT7A, CEND1, IL27RA,
ITPK1, CDH8, SHTN1, ERG28, PIGF, LDB3, KDM4C, ITGB5

Down-regulated or lower (206):
ABCA1, ABCA5, ABCA6, ABCC3, ABCD2, ABCF1, ADAM10, ADH7, AFM, AHNAK, AHSP, AIPL1, AK2, AKR1C1, AKT3, ALX3, AMACR, AMDHD2, ANGPTL2, AP3S2, APBB2, APEH, APOM, AQP1, ARHGAP25,
ARHGAP32, ARHGAP44, ARHGEF40, ARHGEF9, ARID4B, ARID5B, ARIH2, ARL4D, ARPC2, ARPP19, ASPHD1, ATP6V1D, ATXN3L, ATXN7L1, AURKA, AVPR2, BACE2, BAD, BHLHE40, BHMT, BMAL2, BNC2, BNIP3L, BTG3, C2CD2,
C3, CACNB1, CADPS, CALM1, CAMK1G, CAPNS1, CARMIL1, CASP3, CBX3, CCDC9, CCL18, CCL19, CCL5, CCN2, CCND3, CCNL1, CCR9, CD63, CD84, CD86, CDK7, CDKL5, CHD9, CHI3L1, CHIC2,
CHM, CHRNA5, CHRNG, CHTOP, CLASRP, CLN5, CNOT4, COIL, COL10A1, COL19A1, COL9A2, COMT, COPB2, COPS7A, CRYZL1, CSH1, CTSD, CUL4B, CYLD, DAG1, DCAF6, DDX3X, DIAPH1, DKK3, DMAC2L,
DNAH17, DNAJA3, DNAJC4, DNALI1, DNASE1L1, DOC2B, DSN1, DYNC2LI1, EDIL3, EED, EHMT1, EIF2B3, ELF5, EML3, EPHA3, ESRRA, FAM149B1, FANCI, FBXL6, FBXO11, FBXO38, FBXW2, FCHSD2, FDFT1, FGF20,
FKBP8, FLAD1, FNBP1, FUT7, GALNT2, GAS2, GIP, GJB1, GLUD2, GNA11, GNA12, GNAS, GNB1L, GNPDA1, GOLGA7, GPR65, GRAMD1C, GRB10, GRIN2C, GSTZ1, HBS1L, HDGFL3, HEBP1, HEG1, HEMK1,
HFE, HIKESHI, HLF, HLTF, HNRNPH2, HOXA11, HOXD10, HPRT1, HROB, IFNA2, IGHM, IQGAP1, JADE2, JMJD6, KAT6A, KIF14, KLHL21, LSM5, LYRM1, MAMLD1, MAPKAPK2, METRN, NGRN, NIPSNAP1, NNT,
NUS1P3, NUSAP1, OARD1, PHGDH, PRR15L, PSMD2, PSPH, PTK2B, RAB3GAP1, RAC2, RAD51C, RASA1, RECK, RFC2, RFX5, RXYLT1, SCP2, SH3BP5, SKIC2, SLC25A14, SMNDC1, SQOR, STAT3, STAT5B, TCERG1,
TIPARP, TMCO1, UTP25, VAV3, ZNF451, ZNF586
